Perturbed factor: Mbd2 (DataSet_11_075)
Species: Mus musculus
Database: KnockTF
Method: differential expression after knockdown or knockout of a transcription factor or cofactor; direction is not given

Most changed genes, in the source's order (500):
Mbd2 Zfhx3 Fgf13 Myh10 Mup10 Hsph1 Psg28 Lyz1 H3f3b Pcsk1 Pkn3 Lgals3 Ifit1 Tox3 Ifi47 H1f0 Phlda1 Trim30d Hspa1b Cd53 Tns3 Scn5a Lpxn Mid1 Hsd11b1
H2-Aa Dact1 Epsti1 Cnga1 Sytl2 Snx10 Fam110b Rpl39l Igsf3 4933438K21Rik Samd9l Card10 Myrfl Eid2 Stat4 Vmn1r29 Cdk5rap1 Scn4b H2-Eb1 Ctss Scamp1 Usp18 Adamts20 Gm4371 Txk
Pou4f2 Speer8-ps1 Map3k8 Lyz2 C1qa Zbtb38 Cd74 4921525O09Rik Krt18 Hlcs Map3k5 Krtap16-1 Pttg1 Vmn1r148 Ifi27l2a Zfyve28 Clec2d Mat2b Gm5124 Irgm2 Cd69 Fabp5 Edaradd Lonrf1 Chst10
Wnt8b Slc7a11 Cacna1c Ccr7 Cenpb Or14j9 Zc4h2 Oas1a Greb1 Pglyrp2 Cnr2 Ccdc117 Ctsc Dusp4 Tcf7l1 Olig3 Gimap4 Gimap7 Dok2 Ankrd6 C1qc Tmod4 Fam43a C1qb Icam1
Trib2 Slc6a13 Peli2 Egr1 Lgals3bp Pde5a Oas2 Zfp120 Ptpn14 Mcts2 Igsf23 Ly9 Mpeg1 Junb Sapcd1 Jdp2 Parp8 Itgb7 Iigp1 Blvrb Lyrm7 Cd9 Tyrobp Card6 Tmem256
Prickle1 Slc6a19 Pik3r3 Vav3 Rhob H2-D1 Stat5a Samt4 Icos Il18r1 H2-Q2 Tle1 Got1 Fbxw10 Fhit Dusp2 Mob2 Dst Padi4 G0s2 Elmo3 Vmn2r84 Senp2 Art4 Stip1
Sos2 Sgpp2 Il7r Gbp2 Stat2 Fnbp1l Map4k5 Inpp5f Gnal Rbl2 Rgs1 Gimap6 Wfdc17 Cdkn1c H2-K1 Syce2 Ctsh Zscan18 Gimap8 Isyna1 Rasal3 Glrx Snx14 Ndufaf2 Ppp1r3a
Rnf167 Stk3 Zkscan3 Cmc1 Taf1b Gcdh Echdc1 Elmo1 Cmah Csk Insl6 AF067061 Filip1l Ctsa Nr1d1 Cox6b2 Gimap3 Tcstv2c Atl1 Atp9a Dalrd3 Brdt Defa3 Cyb5r4 Otx2os1
Dapk3 Samsn1 Lipo1 Gbp6 Ppic Tbc1d24 Klhl4 Itgb4 Basp1 Nefh Gpc1 Gns Uqcrq Slc29a1 A430033K04Rik Vmn2r1 Trpc3 Adam4 Trps1 Qrich1 Cntln Slco4a1 Runx2 Klf5 2610307P16Rik
Amhr2 Hspa4l Inpp4b Pnpla7 H3f3a Eif2s3y Pfdn1 1500009L16Rik P2rx1 Zfp418 Chordc1 Ipcef1 Hoxa5 Prkcq Hao1 Slc2a4rg-ps Tjp2 Spsb1 Hcls1 Stk11ip Abcf2 Gabrg2 Cenpw Slc37a2 Hint1
Cdkn3 Fkbp4 Gt(ROSA)26Sor Fcgr3 Klhdc2 Rgs10 Gpr174 Myzap Gdpgp1 Mcf2l Tbc1d19 Slfn1 Abcg2 Zfp868 Acad11 Pipox Klf9 Ccl5 Mpst Pip5k1b Fat1 Ccnb1 Arrdc3 Hsd17b11 Slfn2
Nr4a1 Tstd3 Rsad2 Mxd4 Asb8 Smug1 Abcg3 Clk4 Slc9a9 Wls Pik3c3 Pcmtd2 Tex15 Sgip1 Ms4a4b Gcm1 Ddx41 Gsto1 Vopp1 Ikbke St3gal4 Btla 3110045C21Rik Kcnmb4 Narf
Ankrd28 Hspg2 Tmem154 Dsg1a Nrp1 Usp38 Pecam1 Swi5 Zdhhc13 Tm9sf1 Mn1 Bex1 Ly6k Evi5 Tjp3 Tmem68 Gins2 Fcer1g Ube2d1 Ccnd2 Tmem245 Dock10 Klrd1 Nxph2 Trpm4
Fkbpl Spg21 Ybx2 Lpar6 Nenf Sh3glb2 Psap Mxra7 Prnp Mctp2 Camkk1 B3gnt9 Clpb Serpinb7 Nphs2 Dhx16 Bag2 Cenpp Herc6 Vmn1r42 Comp Zfp58 Pld3 Maob Slc30a4
Cacna1d Snap23 Rhoq Ccndbp1 Mpzl2 Tgif1 Wdr81 Zfp770 Mex3b Adcy1 Skic2 Rpl22l1 Rrp8 Abcc5 Txlng Clec7a Slc66a3 Tmem88 Ttc28 Slc2a3 Vpreb1a Serpinb9 Arhgef3 Ggcx Kcna3
Hdac10 Lztfl1 Fsd2 Trp53inp2 Coro2b Zscan12 Rffl D730005E14Rik Zfp7 Oplah Itgb1 Nfkb1 Tmprss4 Lpcat2b Manea Apex2 Slc18a2 Xkrx Mtm1 Mr1 Cttn Dnaja1 Exoc8 Ano8 Trim30a
Arid5a Otos Top3a Crip1 Polm Pdia3 Trpc1 Vgll3 Slc25a17 Zfp874a Slc16a5 Ca2 Lyst Cysltr2 Egr2 Cd68 Plagl1 Nabp1 Slc9a7 Rad52 Dedd2 Hsp90ab1 Asb13 Tmcc2 Rbm38
Cap1 H2-T24 Slc37a3 Poglut1 Slc6a14 Prdx4 Gm2a Zswim1 Mrpl52 Ogt Atf3 Esrp1 Pycr2 Prl7c1 Ssh2 Bex6 Atp1b2 Myc Tefm Echs1 Galnt6 Gmnn Uba7 Rpa3 Litaf
Gab3 Stk17b Gfm2 Fam193b Nnt Rorc Sycp2 Syt14 Cfp Azi2 Siah2 Gabpb1 Elac1 Pgm1 Hmgb2 Acss1 Tspan2 Cfap144 Tnfrsf13b Abcc1 Socs3 Bcl2l11 Ubfd1 Echdc3 Traf4
Adam34 Macf1 Iqch Comt Afg2b Dusp6 Fam185a Tmed4 Arap2 Ptgfrn Vps33a Asgr2 Cyp3a44 Syndig1 Acot7 Klk8 Jakmip1 Hspa1a Wdr1 Ly86 Klra18 Frmd8 A230072C01Rik Gkap1 Usp53
